BRD-K19220233_JNK-9L_A549_24_h_0.37_um
Homo sapiens, Harmonizome dataset LINCS L1000 CMAP Signatures of Differentially Expressed Genes for Small Molecules

Set type: small molecule perturbation
Association: gene-small molecule associations by differential expression of gene following small molecule perturbation
Measurement: gene expression by L1000 assay

Increased expression (44):
- 1060P11.3
- ACP6 (acid phosphatase 6, lysophosphatidic)
- CBR3 (carbonyl reductase 3)
- CCDC85B (coiled-coil domain containing 85B)
- CCL2 (C-C motif chemokine ligand 2)
- CCL20 (C-C motif chemokine ligand 20)
- CD44 (CD44 molecule (IN blood group))
- CDH1 (cadherin 1)
- COL6A2 (collagen type VI alpha 2 chain)
- COMP (cartilage oligomeric matrix protein)
- DSP (desmoplakin)
- ESRP1 (epithelial splicing regulatory protein 1)
- FERMT1 (FERM domain containing kindlin 1)
- FOSL1 (FOS like 1, AP-1 transcription factor subunit)
- GFUS (GDP-L-fucose synthase)
- HLA-DQB1 (major histocompatibility complex, class II, DQ beta 1)
- HOPX (HOP homeobox)
- HSPA1A (heat shock protein family A (Hsp70) member 1A)
- IGFBP7 (insulin like growth factor binding protein 7)
- IKBKB (inhibitor of nuclear factor kappa B kinase subunit beta)
- INPP4B (inositol polyphosphate-4-phosphatase type II B)
- KCTD12 (potassium channel tetramerization domain containing 12)
- KLF5 (KLF transcription factor 5)
- LGALS4 (galectin 4)
- MECOM (MDS1 and EVI1 complex locus)
- OXA1L (OXA1L mitochondrial inner membrane insertase)
- P4HTM (prolyl 4-hydroxylase, transmembrane)
- PHLDA1 (pleckstrin homology like domain family A member 1)
- PHLDA2 (pleckstrin homology like domain family A member 2)
- PNKP (polynucleotide kinase 3'-phosphatase)
- PODXL (podocalyxin like)
- PRPF40A (pre-mRNA processing factor 40A)
- PRR7 (proline rich 7, synaptic)
- PTDSS1 (phosphatidylserine synthase 1)
- RBM34 (RNA binding motif protein 34)
- SDC4 (syndecan 4)
- SERPINE1 (serpin family E member 1)
- SLC16A3 (solute carrier family 16 member 3)
- SLC6A8 (solute carrier family 6 member 8)
- SNHG32 (small nucleolar RNA host gene 32)
- SPINK2 (serine peptidase inhibitor Kazal type 2)
- STK10 (serine/threonine kinase 10)
- TIMP3 (TIMP metallopeptidase inhibitor 3)
- TSPAN4 (tetraspanin 4)

Decreased expression (86):
ABCC5, ADI1, AKR1C1, AKR1C2, AKR1C3, AMIGO2, ANXA1, ANXA2, APOBEC3B, APOD, AQP3, ATP9A, BAMBI, BNIP3L, C4BPA, C6orf62, CAMK2N1, CD24, CD55, CDK19, CFLAR, CITED2, CLDN3, CLIC4, COL5A2,
CPM, CX3CR1, CYP4B1, DAB2, DBI, DEFB1, DNAJC12, DPYSL2, ENPP1, ETV1, FOLR1, GLRX, H2AZ2, HBB, HLA-DQA1, HNMT, HOXC6, ID2, ID3, ID4, IFIT1, IGFBP5, IL1R1, IRX5, LGALS3,
LGR4, LXN, MAGED1, ME1, MEGF9, MXI1, MYLK, NR2F1, OAS1, OLFML3, PADI2, PAPSS2, PDCD4, PECR, PLBD1, PON3, PROS1, PTN, RAB11FIP1, RNASE4, SGCB, SGK1, SKAP2, SLC34A2, SLPI,
SNAP25, ST3GAL5, STMN1, SYT1, TBC1D9, TCF4, TMEM100, TMSB15A, UCP2, USP6NL, WNT5A
